Gene set: IFNA21
Species: Homo sapiens
Database: Harmonizome dataset LINCS L1000 CMAP CRISPR Knockout Consensus Signatures
Description: interferon, alpha 21. This gene is a member of the alpha interferon gene cluster on the short arm of chromosome 9. Interferons are cytokines produced in response to viral infection that mediate the immune response and interfere with viral replication. The encoded protein is a type I interferon and may play a specific role in the antiviral response to rubella virus. [provided by RefSeq, Sep 2011] (NCBI Entrez Gene Database, 3452)
Link: https://ncbi.nlm.nih.gov/gene/3452
Set type: gene perturbation
Association: gene-gene associations by differential expression of gene A following perturbation of gene B
Measurement: gene expression by L1000 assay

Increased expression (250):
IFI27, S100P, WASHC4, SPARC, IFI44L, MARCKS, HNMT, IFIT1, OAS1, DCN, ISG15, PI3, JAG1, RNASET2, FXYD3, NEDD9, SPARCL1, OPTN, COG7, TARP, CLIC5, AOC1, TNFSF10, CXCL10, PDE4B,
CLDN10, TCN1, SMPDL3A, OAS3, CSTA, MSMB, TIMP3, CXCL14, SPON1, IGF1, OAS2, IFIT3, HOPX, COL5A2, FGF13, FZD5, INAVA, AQP3, GPRC5B, H2AC6, ARHGEF3, TCIM, RALB, RGCC, PLN,
ANK2, SLC2A5, IRS2, CADM1, IFITM1, TUBB2A, LAMC2, WFDC1, GNAI1, TSPAN8, FABP4, MYO1C, CEACAM1, TLR4, RAPGEF2, HBB, DEFB1, MUC5B, NID1, ECM2, DAB2, HERC6, ID4, TM4SF1, RSAD2,
S100A10, BHLHE41, DKK3, STOM, CXCL11, TFF1, RGS1, SFRP4, CRISPLD2, TACSTD2, MX2, RIGI, DLK1, SORBS1, DNAJC12, IFI35, IFNGR1, HTRA1, NEBL, PEG3, SRGN, BBOX1, NR4A1, C1S, CCL4,
MYBPC1, S100A7, CXCL13, SERPINA1, LXN, LYRM4, C1QB, SLC44A4, IFI44, TSPAN1, COL15A1, GPX2, CD93, MAP1LC3B, LTF, KLF4, SPOCK2, TRIM29, COX7A1, ALOX5AP, AKR1C3, PNMA1, ANOS1, GMFG, AKR1C2,
PON2, ABCG2, ADIRF, MSLN, PLPP1, SIK1, OASL, ACTA2, ASPN, FERMT1, TADA2A, FABP5, CARMIL1, TSPAN7, AGTR1, CA2, SNAI2, GPX1, TJP2, CPE, ADH5, IRF9, IL6ST, DAXX, RTP4,
IQCK, ISG20, TRIM22, HTR2B, HSPB8, HLA-DQA1, C7, HIGD1A, ANXA1, GASK1B, KYNU, ITM2C, PPP3CA, UBE2L6, MS4A4A, IL32, SLPI, HLA-DPA1, COL3A1, FBLN5, FXYD6, CHGB, THBS2, ITGA6, ALDH1A1,
JPT1, PLLP, TNS3, GJA1, HMGCS2, PMP2, SELE, RIPK2, LGALS2, LAGE3, PSMB8, GALNT1, GRIA2, ESRP1, THEMIS2, AIF1, SLC16A1, KRT14, TNFAIP2, CPA3, RPS26, FABP7, USP18, FILIP1L, SPRR1B,
IFI6, H2BC5, C1QA, MIR22HG, MFAP5, PEBP1, TMEM9B, CD36, SLC22A4, TMEM176B, BTN3A3, AKR1C1, TMEM100, KIFAP3, LY96, CAV2, AQP1, CCN2, GPM6B, MX1, MCUR1, NME4, NEFH, FMO1, WWTR1,
DIPK1A, KRT6A, SEMA6A, SLC16A4, COL11A1, GLUD1, RPP40, FSCN1, ZFP36L2, COX7B, LGALS3BP, SP110, PSMB9, DMAC2L, PDLIM5, EVI2A, BAMBI, RANBP9, ZNF512B, SLCO2B1, MS4A6A, GUCY2C, TPP1, FRZB, CSTB

Decreased expression (250):
SSBP2, PTGS2, PROM1, IGFBP2, KRT19, BMP4, PCP4, POLG2, CHI3L1, NPM3, MAOA, LDOC1, CDKN2C, LEF1, IGFBP1, SFRP1, CASP2, CA12, VTCN1, MYBL1, PAX5, PEG10, RRAGA, IGLL1, SDC2,
SLC38A1, SMC1A, TPBG, NMU, MS4A1, PDLIM4, CBX6, AUTS2, TMT1A, TRIB3, LUC7L3, CALR, APMAP, HP, NRGN, SLC75A1, LYN, NTS, MMP1, TSPAN5, CRABP2, LGR5, TGFBI, ADCY1, COL4A5,
HAUS3, EIF1AX, BLNK, CHST2, WWC3, TMSB15A, RAD21, BCHE, NIBAN1, KIF20A, LMNB1, RPS4Y1, ZNF22, WASF1, KANK2, SELENBP1, EFEMP1, SLIT2, NPEPL1, P2RX5, SMURF2, SLBP, SPON2, WSB1, GBE1,
DCK, CRLF1, SLC29A1, NXN, APOB, TCL1B, RELN, INPP5A, EDRF1, EFNA5, RSRP1, NEAT1, ALDH1A3, CD40, PRKAR1A, LOC283683, NBEA, MACROH2A1, ANKRD27, NELL2, FZD2, CENPBD2P, DBF4, TRAF5, MBL2,
MDM4, INSIG1, FSD1, CHAC1, TFPI2, DNMT1, ARID4A, RGS13, HAND1, SNRNP70, ASPM, IPO9, ITGA10, RECQL, ISYNA1, TCL1A, AGRN, SMCHD1, STC2, BUB1B, CEBPA, RACGAP1, ISL1, RNF139, LSS,
IL6, ITGB3, TFRC, PTGS1, PITX1, ACSL4, SERPINA7, TOP2A, TNFAIP8, CSK, AGPAT5, TMEM158, PXDN, TUBA1A, EIF4H, ABCA2, HK2, TXNIP, GLS, EZH2, ZBTB18, REG1A, WDR41, LEPR, EIF2S3,
FADS1, ZNF107, NDC80, MZB1, STAG2, POU2AF1, JPT2, GGA1, MB, ISG20L2, PDE10A, PLCXD1, GTSE1, SKIC2, TACC3, TMEM259, P4HA1, CRISP3, OVGP1, THAP12, SKP2, MCM3, IGSF3, TG, ADK,
GREM1, ZFP36L1, INTS13, SPEG, GAL, FAM117A, MAB21L1, ASNS, NSD2, CAMKK2, ATP6V1D, CDC42EP3, GSE1, GPR20, PLIN2, SAE1, MRPS30, NYNRIN, HELLS, MAD2L1, IPO13, DNM1L, EPHA4, ASS1, NCAPG,
GPR88, NVL, PNKP, HNRNPL, SOX12, PAX6, STC1, CACNA2D2, ZNF302, PRKAR2B, THAP11, SERPIND1, SCAF4, CBX5, TUSC3, TSHR, ZNF551, CD9, NAA40, POLE3, FANCL, ADAMTS3, LIMD2, SRP54, MATN2,
FST, STK3, VPREB3, IRX5, HHEX, ARHGAP35, PNN, ABL1, OTUB1, FOXD1, PLXNB2, KCTD14, PTMS, CA9, ATP13A3, UBE2S, EPB41L4B, PENK, ZNF432, ESPL1, NES, FBXO5, RBFOX2, NETO2, NKX2-1
